CPC006 MCF7 24H-gemcitabine-0.08
Homo sapiens, Enrichr library LINCS L1000 Chem Pert

Set type: genes differentially expressed after treatment with a drug or compound
Resource: https://clue.io/

Up-regulated or higher (225):
ABHD2, ABI2, ACAA2, ACOX3, ACSBG1, ACSF2, ADAM17, ADAP1, ADCYAP1, ADH5, ADRA1A, AK2, AKAP13, ALDH1L1, ALDH8A1, ALDH9A1, ALDOA, ALOX5AP, AMHR2, ANXA2P1, AP1M2, APBB2, APMAP, APOE, APPBP2,
ARF6, ARID4B, ARL4A, ARPC2, ASCL3, ASIC2, ASXL2, ATG9A, ATN1, ATP11B, ATP2A3, ATP2B1, ATP2B2, ATRX, ATXN2L, B3GALT1, BBS4, BGN, BLTP1, BNC2, C2CD2L, CA3, CACNA1G, CALM1, CAPZA2,
CAPZB, CARTPT, CASC3, CCDC106, CCDC177, CCHCR1, CCL17, CCL19, CD163, CD47, CDC14B, CDC20, CDC40, CDH16, CDH8, CDK2AP1, CDS2, CEBPD, CEP68, CEP83, CFH, CFLAR, CHMP7, CHRM3, CLASP2,
CLEC1B, CLN3, CLN5, CLN8, CLU, CNOT4, CNPPD1, COLGALT2, COPZ1, CREB1, CREB3L1, CRTC3, CRY2, CRYZ, CSF2, CTNNAL1, CTSB, CTSE, CYLD, CYP1A2, CYP2A7P1, DCAF6, DDB2, DDIT4, DDX3X,
DGCR6L, DNAI2, DNASE1L1, DPM2, DST, DTWD1, DUSP22, DYRK2, DZIP3, EBAG9, EDA2R, EIF3B, EIF4B, ELAVL2, ELK1, ELP4, ENC1, ENPP1, ENSA, ENTPD4, EPS8L1, ERAP1, ESM1, ESR1, ETV2,
FAH, FAM163A, FAS, FASTKD2, FBLN1, FBXO24, FDFT1, FGF8, FOXC2, FOXL1, FRMPD1, FRS2, FSD1, FUBP1, FZD3, GABRB3, GATA1, GCLC, GLE1, GNAI3, GNL3L, GRM1, H2BC8, HAB1, HBB,
HDGFL3, HEBP1, HERC5, HIBCH, HLA-DRA, HLTF, HNRNPH2, HOXC5, HSPA13, IFT122, IFT81, IL16, IL21R, IL6, IMP4, IQGAP1, ITGA8, ITGAE, KAZN, KBTBD2, KCNK7, LIG3, LOC440434, LOC440792, LSM14A,
MARS1, MBNL2, MIA2, MISP, MPC2, MYO1F, NOP14-AS1, NOSIP, NR1H2, NR1I2, NSUN5, NUDT9, NUP133, NUP214, NVL, OGT, OXSM, P4HTM, PECR, PKLR, PKP3, PLPBP, POLB, PPP1R14B, PPWD1,
PROS1, RAC2, RBMX, RNMT, SH3BP5, SLC22A1, SLC25A46, SND1-IT1, SPN, SRC, STAT3, STK39, STXBP1, TBC1D1, TCERG1, TCTA, TMEM230, TMEM59L, TP53, TRIM13, UBQLN2, UGDH, WASHC3, WSB1, ZWINT

Down-regulated or lower (143):
- AAGAB (alpha and gamma adaptin binding protein)
- AAK1 (AP2 associated kinase 1)
- ABHD2 (abhydrolase domain containing 2, acylglycerol lipase)
- ACTR5 (actin related protein 5)
- ADAM22 (ADAM metallopeptidase domain 22)
- ADAM5 (ADAM metallopeptidase domain 5 (pseudogene))
- ADD3 (adducin 3)
- ADGRF5 (adhesion G protein-coupled receptor F5)
- AGFG2 (ArfGAP with FG repeats 2)
- AICDA (activation induced cytidine deaminase)
- ALAD (aminolevulinate dehydratase)
- AMH (anti-Mullerian hormone)
- ANKLE2 (ankyrin repeat and LEM domain containing 2)
- ANKRD27 (ankyrin repeat domain 27)
- ANKRD36BP2 (ankyrin repeat domain 36B pseudogene 2)
- ANXA5 (annexin A5)
- APAF1 (apoptotic peptidase activating factor 1)
- ARF1 (ARF GTPase 1)
- ARFIP1 (ARF interacting protein 1)
- ARHGDIB (Rho GDP dissociation inhibitor beta)
- ARL6IP4 (ARF like GTPase 6 interacting protein 4)
- ARMC8 (armadillo repeat containing 8)
- ARSL (arylsulfatase L)
- ASB1 (ankyrin repeat and SOCS box containing 1)
- ASS1 (argininosuccinate synthase 1)
- ATP5MJ (ATP synthase membrane subunit j)
- ATP6V1A (ATPase H+ transporting V1 subunit A)
- ATP6V1D (ATPase H+ transporting V1 subunit D)
- BABAM2 (BRISC and BRCA1 A complex member 2)
- BAD (BCL2 associated agonist of cell death)
- BBIP1 (BBSome interacting protein 1)
- BCAR3 (BCAR3 adaptor protein, NSP family member)
- BEX4 (brain expressed X-linked 4)
- BPI (bactericidal permeability increasing protein)
- BTN3A1 (butyrophilin subfamily 3 member A1)
- CACNA1I (calcium voltage-gated channel subunit alpha1 I)
- CASP10 (caspase 10)
- CBS (cystathionine beta-synthase)
- CCDC33 (coiled-coil domain containing 33)
- CD47 (CD47 molecule)
- CD84 (CD84 molecule)
- CD86 (CD86 molecule)
- CDC14A (cell division cycle 14A)
- CDH18 (cadherin 18)
- CDKL5 (cyclin dependent kinase like 5)
- CEP104 (centrosomal protein 104)
- CETP (cholesteryl ester transfer protein)
- CFLAR (CASP8 and FADD like apoptosis regulator)
- CHI3L2 (chitinase 3 like 2)
- CIC (capicua transcriptional repressor)
- CNIH1 (cornichon family member 1)
- COA1 (cytochrome c oxidase assembly factor 1)
- COASY (Coenzyme A synthase)
- COBLL1 (cordon-bleu WH2 repeat protein like 1)
- COL11A2 (collagen type XI alpha 2 chain)
- DAXX (death domain associated protein)
- DBN1 (drebrin 1)
- DCPS (decapping enzyme, scavenger)
- DEGS1 (delta 4-desaturase, sphingolipid 1)
- DICER1 (dicer 1, ribonuclease III)
- DLX4 (distal-less homeobox 4)
- DMC1 (DNA meiotic recombinase 1)
- DPP6 (dipeptidyl peptidase like 6)
- EGFR (epidermal growth factor receptor)
- EHD2 (EH domain containing 2)
- EIF4G1 (eukaryotic translation initiation factor 4 gamma 1)
- ELF5 (E74 like ETS transcription factor 5)
- ELMO1 (engulfment and cell motility 1)
- ELOC (elongin C)
- EML3 (EMAP like 3)
- EPB41L3 (erythrocyte membrane protein band 4.1 like 3)
- EXOSC2 (exosome component 2)
- FADS3 (fatty acid desaturase 3)
- FBRS (fibrosin)
- FBXW7 (F-box and WD repeat domain containing 7)
- FGFR2 (fibroblast growth factor receptor 2)
- FLNB (filamin B)
- FRAT1 (FRAT regulator of Wnt signaling pathway 1)
- FRAT2 (FRAT regulator of Wnt signaling pathway 2)
- FXR1 (FMR1 autosomal homolog 1)
- GART (phosphoribosylglycinamide formyltransferase, phosphoribosylglycinamide synthetase, phosphoribosylaminoimidazole synthetase)
- GBP1 (guanylate binding protein 1)
- GFI1B (growth factor independent 1B transcriptional repressor)
- GGA1 (golgi associated, gamma adaptin ear containing, ARF binding protein 1)
- GIP (gastric inhibitory polypeptide)
- GJB5 (gap junction protein beta 5)
- GK (glycerol kinase)
- GNG11 (G protein subunit gamma 11)
- GPATCH3 (G-patch domain containing 3)
- GPR37L1 (G protein-coupled receptor 37 like 1)
- GPRC5B (G protein-coupled receptor class C group 5 member B)
- GPX1 (glutathione peroxidase 1)
- GPX7 (glutathione peroxidase 7)
- GRAMD1C (GRAM domain containing 1C)
- GRIA3 (glutamate ionotropic receptor AMPA type subunit 3)
- GRM2 (glutamate metabotropic receptor 2)
- GSTA1 (glutathione S-transferase alpha 1)
- GTF2A1 (general transcription factor IIA subunit 1)
- GTF2H5 (general transcription factor IIH subunit 5)
- GTPBP10 (GTP binding protein 10)
- GTPBP4 (GTP binding protein 4)
- H2AC8 (H2A clustered histone 8)
- HAUS5 (HAUS augmin like complex subunit 5)
- HGF (hepatocyte growth factor)
- HGFAC (HGF activator)
- HROB (homologous recombination factor with OB-fold)
- ITGA2B (integrin subunit alpha 2b)
- ITGB5 (integrin subunit beta 5)
- KIF14 (kinesin family member 14)
- KPLCE (KPRP N-terminal and LCE C-terminal like protein)
- MYL9 (myosin light chain 9)
- NGRN (neugrin, neurite outgrowth associated)
- NRAS (NRAS proto-oncogene, GTPase)
- NUCB1 (nucleobindin 1)
- NUSAP1 (nucleolar and spindle associated protein 1)
- OXCT1 (3-oxoacid CoA-transferase 1)
- PAICS (phosphoribosylaminoimidazole carboxylase and phosphoribosylaminoimidazolesuccinocarboxamide synthase)
- PPIC (peptidylprolyl isomerase C)
- PPID (peptidylprolyl isomerase D)
- PRKACA (protein kinase cAMP-activated catalytic subunit alpha)
- PRUNE1 (prune exopolyphosphatase 1)
- PTPN13 (protein tyrosine phosphatase non-receptor type 13)
- QTMAN (queuosine-tRNA mannosyltransferase)
- RAI14 (retinoic acid induced 14)
- RPN1 (ribophorin I)
- SHTN1 (shootin 1)
- SINHCAF (SIN3-HDAC complex associated factor)
- SMNDC1 (survival motor neuron domain containing 1)
- STAT5B (signal transducer and activator of transcription 5B)
- TENT5A (terminal nucleotidyltransferase 5A)
- TFDP1 (transcription factor Dp-1)
- TIMM17B (translocase of inner mitochondrial membrane 17B)
- TMEM242 (transmembrane protein 242)
- TNIP1 (TNFAIP3 interacting protein 1)
- TXNL4B (thioredoxin like 4B)
- URI1 (URI1 prefoldin like chaperone)
- USP7 (ubiquitin specific peptidase 7)
- ZNF783 (zinc finger protein 783)
- ZNF787 (zinc finger protein 787)
- ZNF79 (zinc finger protein 79)
- ZNHIT2 (zinc finger HIT-type containing 2)
- ZNHIT3 (zinc finger HIT-type containing 3)
- ZNHIT6 (zinc finger HIT-type containing 6)
